Organism: Homo sapiens
Source: Harmonizome dataset NIBR DRUG-seq U2OS MoA Box Gene Expression Profiles
Set type: drug perturbation
Association: gene-drug perturbation associations by differential expression of gene following drug perturbation
Measurement: gene expression by RNA-seq

Increased expression (2):
FKBP1A TUBB6

Decreased expression (10):
UQCC2, SUGP2, OTUD5, MED19, RDH11, MPV17, PDCD11, RMDN3, RABGGTA, ISCA2

Gene set: BF-02-AC35_0.01uM
Dose=0.01uM, 1-Cyclopropyl-3-[4-(1-phenylpyrrolo[2,3-c]pyridin-3-yl)pyridin-2-yl]urea (Novartis, 156019130)
Link: https://pubchem.ncbi.nlm.nih.gov/compound/156019130
